Organism: Homo sapiens
Source: CM4AI KOLF21J CRISPRi Gene Perturbation Atlas, Harmonizome

Up-regulated genes (220):
FAM209A, AKR7L, MPP4, PRAG1, IL36R, CIMAP1D, PCDHGA11, MSLN, PIGH, MCUB, CX3CR1, MXD4, ITGA8, CLDN19, THEM5, ORC4, ZAR1L, OR52A5, MSN, GPR21, MSI2, PLCH1, RBMXL2, MT2A, ABCA13,
KLHL29, PCDHGC4, FBXO47, IL5, NR3C2, HYDIN, BICC1, KLK4, RNF217, TBX3, RPEL1, CFHR4, OR56B2, FAM9C, TG, C11orf91, PHOSPHO1, SPIC, GART, NFATC3, CNR2, CXCL2, BMP5, SLC35G1, TYROBP,
CRYZL2P-SEC16B, SPATA31H1, SEMA5B, ABCB11, OR7D2, ADRA1B, NXPE1, NANOGNB, PRAP1, RXFP2, TMEM71, GTF2H2C, SPEM1, MIP, HBM, ISOC1, TCAF2, FOXP3, CST7, LOC124900467, SLC39A5, TTC17, PKNOX1, CASQ2, ELAVL4,
KLK3, ZZZ3, NTRK1, CHRNA6, GNAQ, GDF10, MEIG1, ST7L, GOLGA6D, IARS2, HSFX3, PATE1, SOX10, PRDM7, TEX38, STARD6, KRTAP19-3, LAMB4, ZBED5, CSTA, BIRC3, COA6, TMLHE, SLC27A5, LRRC47,
NISCH, SPATA46, NUTM2B, NFIC, S100Z, TDRD1, CXCR6, GPRASP1, LRRN4CL, IL36G, APPBP2, ARHGEF11, FGF6, LHX5, LRG1, TUBE1, DDX4, IBSP, MED6, NCKAP1, OR2J2, OR2AK2, LAMTOR2, CFH, CFP,
BAZ2B, CD3G, CD5L, LOXL4, TBPL2, VCX3A, ZNF622, GIPC3, TSPAN19, TNFSF15, ISG15, MAPT, CRYBB2, TUBA3E, SLC30A4, LRP2BP, GARIN4, CCL22, SLC26A5, UMOD, MIS18A, CHRNA3, APOC2, MYL4, LTK,
PAPSS2, SIGLEC1, KRT77, AMER1, POU2AF1, TMEM270, MLC1, SHH, RS1, TSR1, IRX5, TNKS2, CNR1, SERPINB5, RRP9, RIC8A, TREML1, EVPL, GPR179, KCNK4, NANOG, H1-6, DRICH1, KIAA1755, SELE,
GH2, OR6B1, LARS1, ABTB1, SLC22A11, CHRD, C13orf46, HLF, GSG1, PLXNB3, STMND1, SGPP2, HIPK1, SRD5A2, DNAJC15, SHOX2, HTR1B, ADH4, TRPM5, POTEI, VIT, KRT79, EPPK1, BRDT, CTRC,
TAS2R13, SP6, KCNA1, KIAA0319L, RGPD4, SHE, MMP1, OSR2, NPC2, DLX2, CLCA1, KLK15, SLC46A2, PXDC1, PNLDC1, KCNC2, TAP1, PCDH19, FSD1L, FAM168B

Silenced gene: IFITM1
